Organism: Homo sapiens
Source: Enrichr library LINCS L1000 Chem Pert
Set type: genes differentially expressed after treatment with a drug or compound
Resource: https://clue.io/

Up-regulated or higher (45):
DUSP3 PSMB8 PGLS SPATA20 IFITM1 EGFR AHNAK TM4SF4 PLEKHA5 MICAL2 LXN DUSP4 SMAD3 TIMP1 MT1X CIRBP CTSA CD44 IMPDH2 CARD10 NT5E TPP1 PDGFC ABCC3 DNAJB2
AHNAK2 WDR45 ALDH5A1 DNAJC12 FOSB GRN DEPTOR MGLL MTMR11 SIRT3 PLXND1 DST SLC67A1 SERPINE1 LGALS3 OBSL1 GADD45B MT2A RELB DKK3

Down-regulated or lower (42):
ADI1, ASF1B, AURKA, BIRC5, CALR, CCNA2, CCND3, CDC25A, CDC6, CHEK2, CSRP2, CYB5A, DTL, EED, EIF4EBP1, GALNT3, GINS1, HBB, HMMR, KIF14, KIF18B, KIF20A, LSM3, MAD2L1, MAGEA3,
MCM10, MFAP4, MYBL2, ORC6, POLE2, RAB25, RPA1, S100A9, SESN1, SHCBP1, SKP2, SLC15A2, SPRR1A, TDG, TRIP13, UBE2C, ZWINT

Gene list: LJP007 A549 24H-INK-128-1.11
